Organism: Mus musculus
Source: Enrichr library RNAseq Automatic GEO Signatures Mouse
Set type: genes differentially expressed between conditions of a GEO RNA-seq study

Up-regulated or higher (250):
Wdr81, Mthfd1, Ambra1, Ncdn, Dnmt1, Xpo6, Adgra3, Adsl, Dmwd, Mbtps1, Sympk, Zxda, Map1s, Bop1, Rpsa-ps4, Mfge8, Plk1, Scrib, Gm8783, Tmem94, Sulf1, Vps51, Prmt1, Adamts4, Disp1,
Atg4d, Mllt1, Sned1, Rnf123, Nacc1, Tmem267, Gcn1, Lrig1, Gm14519, Nt5dc3, Ptpru, Ctbp1, Slc35a4, Trrap, Arhgdia, Ogdh, Pcp4l1, Wars1, Ncor2, Nt5dc2, Vps39, Scnn1b, Pip5k1c, Uimc1, Ptpn23,
Got2, Zfp523, Ptprt, Uhrf1, Itga3, Polrmt, Zmiz2, Cables2, Carm1, Vars1, Gm8209, Pnpla6, Grk6, Itpk1, Gas2l3, Crtc1, Hunk, Ctdsp2-ps, Zfp365, Cimip2a, Lars2, Upf1, Alox12, Gm28845, Ptgfrn,
Tfip11, Srcap, Tuba1c, Tomm34, Ap2a1, Tenm2, S1pr3, Gas6, Ccbe1, Aco2, Lfng, Dhx38, Bmp7, Cit, Sh3rf3, Plxnb2, Mapk8ip3, Llgl1, Tufm, Specc1, Pkd1, Cdt1, Apoa2, Mcm3, Gm7694,
Pacs2, Hfe, Tkt, Zfp646, Mast2, Pprc1, Tuba1b, Nelfcd, Tdg, Rps4l, Taf1c, Uck2, Bysl, Grtp1, Ascc2, Epn3, Trmt61a, Bap1, Rnpepl1, Spta1, Lman2, Malt1, Adat3, Trmt112-ps2, Pcdhga11,
Neurl4, Vangl2, Clpb, Ncapd2, Ap2m1-ps, Myo7a, Nr1i3, Abca2, Pip5kl1, Supt6, Hyou1, Isyna1, Ccnf, Wfs1, Copa, Wdr4, Nphs1, Cad, Ints1, Tmem201, Arhgef17, Man2b2, Tubb5, Lamb2, Ttll12,
Rps2-ps10, Gm15801, Obsl1, Pepd, Mcm5, Ephb3, Lrrk1, Gramd2b, Myc, Zswim8, Slc38a12, Strada, Dapk3, Ncln, Gm7332, Pcnx3, Foxm1, Pcdhga3, Cenpf, Slc22a23, Gm4202, Nphp4, Fem1a, Arhgap23, Med24,
Kpna2, Gm8097, Gm8203, Mob3a, Kcnq4, Nisch, Smarca4, Apeh, Pex19, Elp3, Ptbp1, Stra6, Mki67, Ube3b, Cpsf1, Ubc, Atp13a1, Extl3, Tubb4b, Gramd4, Sppl2b, Fgfr1, Mcm2, Szt2, 2510039O18Rik,
Lrrc32, Plxna1, Srebf1, Pold1, Ccar2, Abcc8, Sirpa, Bub1b, Supt5, CYHR1, Thop1, Fn1, Mafg, Ticrr, Dcakd, Osbpl5, Ptov1, Arl5a, Ldlr, Rapgef1, Gm5148, Txnrd1, Eif3j1, Cndp2, Tmed2b,
Plcg1, Lman1, Mapkbp1, Btbd2, Fbxw5, Rps16-ps2, GM21967, Rbck1, Gfus, Slc24a4, Erdr1x, Stac2, Hyal2, Sec14l5, Wdtc1, Scube3, Rab6b, Rftn1, Pkdcc, Ikbkb, Sema5b, Rnf157, Rpl36-ps12, Hcfc1, Aspm

Down-regulated or lower (250):
Naa50, Dynlt3, Enpp1, Klf13, Eno1b, Ddit4, Mc1r, Gm2026, Apoo, Tbca, Gm4875, Sh3bgrl, Ift74, Trim13, Lctl, Gm15515, Ermap, Mob4, Nop58, Thoc1, Gm7658, Lrrc17, 9930111J21Rik2, Scand1, Ppp4r2,
Ogfrl1, Eif2s2, Matr3, Chordc1, Gje1, Rnaseh2b, Uqcrh, Gm37515, Mrfap1, Ddx3y, Hnrnpll, S100a4, Cyrib, D830030K20Rik, Elavl4, Btf3l4, Stox2, Cd59a, Septin7, Zfp984, Hsdl2, Sh3bgr, Gm10259, Tnfaip6, Eif4a2,
Zfp942, Trip4, Fgfbp3, Peli1, Iftap, Eif5b, Tfpi, Eif3j2, Pdcd10, Gm42927, Pcmtd1, Ap1s2, Gnaz, Eef1akmt2, Tbata, Eid1, Ints6, Chpt1, Smim8, Ier3ip1, Pcnp, Gm17132, Pnpla3, Paip1, Rpl3-ps1,
Nfia, Rps7-ps3, Zfp943, Atp5pf, Zfand6, Gm9794, Ppp1r16b, Gm8494, Rps6, Snhg11, Svbp, Paics, Tor1aip1, Xlr3b, Rbis, Sparcl1, Mplkip, Zfp260, Ppp1cb, Tulp1, Stx19, Cntn6, Cbx3, Ing2, Gm10053,
Zfp982, Rap1a, Gm17131, Ppp3ca, Smim10l1, Dpysl2, Sumo1, Elp4, Ndufa12-ps, Mmachc, Gm9531, Lgals1, Rhot1, Kras, Rpl9, Zranb2, Cavin1, Septin2, Gmps, Gm6612, Arglu1, Rpl39-ps1, Serf1, Cdca7l, Elp6,
Pigp, Acer3, Grk1, Eif3e, Fn3krp, Fgd4, Ptges3, E330034G19Rik, Gm43960, Comt, Rab5a, Rb1cc1, Ndufc1, Ssb, Dpm1, Fundc2, Usp17la, Vbp1, Dnaja1, Tlcd3a, Ppp1r2, Pnrc1, Cxxc5, Pbdc1, Rasgrp1,
Tmed5, Cuedc1, Gm19587, Krcc1, Csde1, Tmsb4x, Yipf4, Ccdc117, Rps27rt, Ifrd1, Sub1, Ift25, Ptp4a1, Zfp931, Ferry3, Yes1, Ccdc90b, Atp5mk, Tceal9, Tigd3, Cibar1, Uqcrb, Slx1b, Yme1l1, Gm10182,
Igfbp5, Smim3, Atp5mj, Cox7c-ps1, Tdg-ps, Zfp944, Pkd1l1, Phkg1, Scg5, Btg1, Gng5, Rps27l, Cd34, Rab18, Cox20, Cox7c, Gm10110, Rwdd1, Pecam1, Npffr1, Iqck, Emp1, Ginm1, Pdcd4, Tmem87a,
Nrp1, Commd3, Gng11, Eloc, Macir, Rpl22l1, Nol7, Sarnp, Gm13722, Casp7, Rtraf, Epm2a, Spopl, Ahsa2, Zfp991, RP23-296K6.1, Eapp, Tecrl, Glmn, Rheb, Lims1, Gm12892, Hbb-bs, Ttc14, Marcks,
Psmc3ip, Rab27b, Ramac, Gm11225, Rpa3, Eya2, Nrep, Gpx8, Trappc6b, Chchd1, Gm45038, Basp1, Tceal8, Gtf2a1, Lmo1, Mllt11, Sccpdh, Ube2d3, Cntf, Memo1, mt-Nd3, Gm5421, Tdg-ps2, Wtap, Fkbp3

Gene list: Sip1 Retention Ectodermal Lens GSE49949 1
Study: GSE49949
